Clusters Recruit Aid Tumorigenic GSE62063 1
Mus musculus, Enrichr library RNAseq Automatic GEO Signatures Mouse

Study: GSE62063
Set type: genes differentially expressed between conditions of a GEO RNA-seq study

Up-regulated or higher (248):
Hal Cdca7l Sytl4 Trim30d Hdac1 Coro2a Ighv1-76 Cnbd2 GM13225 Plpp1 Zfp989 Pop1 Rpgrip1 Chd9 Nat8f4 Fastkd3 Rnaseh2b Tmem260 Ifi211 Enpp6 Mettl23 Gm12057 Eno1 Pbx4 Qdpr
Pnp2 Dtd1 Hgsnat Emp3 Sdc1 Gm10039 Agpat5 Zfp456 Gm9755 Extl1 Prdm16 Mri1 Scoc Syce2 Gm8935 Rnase6 Lifr Trim65 Tmem254 Ak7 Vwa5b1 Zfp985 Fgd2 Angptl4 Zc3h8
Ryr1 Gsto1 Rer1 Exo1 Orc6 Afp Cgref1 Klhdc4 Ighe Ighv8-8 Gvin1 Pdia6 Hspg2 Miga1 Rpl17-ps4 Prmt5 Lef1 Ighv1-72 Rsl1 Ighg2c Dgkh Ffar2 Nuggc Hpn Pde2a
Isoc2b Ighv1-78 Ccne2 Tsen34 Lpar2 Sack1e Gm20422 Ifi206 Lxn Map3k19 Zfp874a Rbpms Nradd Cpne8 Hook1 Mfap5 Nxpe1-ps Gmip Aldh4a1 Spta1 Haus4 Noc2l Inka1 Haus5 Cyp4f16
Nxpe4 Ndufa3 Zfp953 Sh2d5 Ces2c Apoo-ps Cpne1 Gbp2 Ighv1-59 Psmb5 Ifi209 Bst2 Dhrsx Ffar1 Gm8121 Tmco4 Ighv1-74 Tbc1d4 Gm6750 Gapt Zfp82 Ica1 Rap1gap2 Eri2 Cxcr3
Fblim1 Sult2b1 Ifi213 Zfp738 Fmn2 Gm9333 Eps8l1 Trmt1 Zfp987 Bin3 Dusp4 Cdc14b Ncoa4 Insm1 Gpm6a Gvin3 Ppih Sbsn Gadd45gip1 Rps10-ps2 Dkk3 Gm7332 Plk-ps1 Cep85 Nlrc5
Gm4294 Lamb3 Slpi Gemin4 Apol7c Tango6 Polr3d Gm10443 Vcan Abl2 Mef2c Trmo Zfp939 Rps19-ps3 Mtrr Isoc2a Aunip Asah1 Ighv1-55 Kcnn4 Zfp365 Gm45062 Rrbp1 Hmgn2 Pusl1
Hesx1 Rhobtb2 Cyp4f18 Rasgrp2 Zfp429 Gm7416 Fbxo34 Zfp493 Map4k1 Nr2c2ap Nxpe2 Dtd2 Itln1 Hopx Ighv8-12 Speer1h Alg8 Afg3l2 Ctnnal1 Apol7e Leprotl1 Rsad1 Alkbh6 Spef1 Parm1
GM21833 Iffo2 Tmem68 Ly6c2 Uchl1 Mrps12 Tnip3 Zfp268 Marcksl1 Ndufa12-ps Ccl27a Slc25a37 Fmnl2 Sfn Ercc2 Padi2 Susd1 Slc31a2 Ercc6l2 Cacna1i Ighv1-62-2 Sc5d Sfmbt1 Tigd4 Hemgn
Sympk Slc1a5 Gm8675 Zfp600 Ahcy Ppp1r3e Trim12a Srm Gm6430 Zfp988 Rab6b Bsn Mndal Tlr12 Ass1 Otud3 Rgcc Rbks Pirb Reep4 Pop4 Jund Trim34a

Down-regulated or lower (250):
2610005L07Rik 6820431F20Rik 9430015G10Rik A930033H14Rik Acsl6 Adam3 Adam9 Adgrg5 Ahcyl Ahi1 Ahnak Ahr AK157302 Akt2-ps Angptl1 Ank1 Arhgap9 Arhgef10 Arhgef16 Asns Asph Atp1a2 Atp9a Axl BC094916
Bhlhe40 Borcs8 Bspry Bst1 Calcrl Capn11 Cc2d2a Ccdc102a Ccl22 Ccnb1ip1 Cd3g Cd59a Cdh15 Cebpg Cenps Cfap20dc Chac1 Ciapin1 Cldn12 Clec12a Cort Crim1 Csf2rb2 Cth Ctla4
Ctse Cx3cl1 Cyb5r2 Cr2 Dok2 Ebpl Ece1 Egr1 Ehd3 Elobl Emilin2 Eno1b Epcam Fam167a Fcer1g Fgd6 Fndc3a Fosl2 Frg1 Frmpd1 FUT10 Fzd6 Galm Gch1 Gipc1
Gm10182 Gm10557 Gm11977 Gm13410 Gm14094 Gm15195 Gm15603 Gm15645 Gm15703 Gm15784 Gm15897 Gm16510 Gm17709 Gm18180 Gm21092 Gm21769 GM21967 Gm31520 Gm3375 Gm38247 Gm4735 Gm5292 Gm5828 Gm5855 Gm5884
Gm5898 Gm6123 Gm6352 Gm6483 Gm6594 Gm6969 Gm7125 Gm7224 Gm7278 Gm7407 Gm7785 Gm7809 Gm7993 Gm8022 Gm8146 Gm8420 Gm8719 Gm8885 Gpi-ps Gpr55 Gpt2 Gvin-ps5 Gvin5 H2-T27 Hck
Hdac1-ps Hemk1 Hmox1 Hnrnpll Hyi Ido2 Ier2 Ifi204 Ifrd2 Ighv2-2 Ighv5-4 Il1r1 Il2rb Il5ra Il6 Il7r Inpp4b Inppl1 Itgb3bp Itm2c Itpa-ps1 Elk3 Kifc3 Klk4 Lacc1
Lck Lgals3 Lrrk2 Masp2 Mdm4-ps Megf8 Mlf1 Mpp2 Mpzl2 Mrpl48-ps Mrto4-ps2 Mxra8 Myadm Myh7 Myl12b Myo1f Nat9 Ncoa4-ps Nrcam Nudt12 Ocel1 Pard3b Pck2 Pdcd1 Pdcd4
Phf10 Phyhip Pik3r6 Piwil2 Pla2g5 Ppihl Ppp1r3b Prkaa2 Ptgs2 Ptpn14 Ptpn22 Rab31 Rab37 Rap1gap Rasgrp3 Rbm44 Rgs3 Rhobtb1 Sag RP23-179K7.3 RP23-234F23.1 RP23-317B21.2 RP24-229E19.1 RP24-380D10.4 Rpl15-ps2
Rpl15-ps6 Rpl39l Rtraf-ps Scmh1 Sec16b Serpinf1 Sestd1 Sfi1 Sft2d2 Sh3kbp1 Six5 Slamf9 Slc1a4 Slc25a42 Slc66a3 Slc7a3 Spef2 Spry2 Srgap3 Stag3 Stom Sycp1 Syt7 Tasl2 Tespa1
Tex14 Tigit Tm6sf1 Tmem154 Tnfrsf4 Tnfsf14 Trim30e-ps1 Trim34b Trim68 Trpm6 Tsku Ttc39b Ube2e2 Usp2 Vcl Wdfy2 Wdtc1 Xrcc4 Zdhhc14 Zfp30 Zfp369 Zfp383 Zfp457 Zfp69 Zfp960
